Set: MCF7 BARICITINIB 100NM 24H
Species: Homo sapiens
Database: Enrichr library Sciplex Drug Perturbation Signatures 2025
Set type: genes differentially expressed after treatment with a drug or compound
Resource: https://jaspar.elixir.no/

Up-regulated or higher (499):
VCP, LEMD3, SERPINH1, STIP1, GLYR1, CDV3, DNAJC10, SPTBN2, HIVEP3, RHOC, EIF5B, SLC29A2, RPL19, RBMX, NOC2L, RPS29, ZHX3, SUMO2, NPEPPS, SMG6, LAMP1, PHB1, NFAT5, ACOT7, TAF4,
GNB1, DDIT4, CLDN7, WDR70, CST3, PAPOLA, RPL32, YAF2, CHD9, STXBP5, RPS15, TRIM24, DSTN, MDGA2, EEIG1, TADA3, RPLP2, PAWR, FGF12, CELSR1, TOP6BL, SPTSSB, RARG, RBM3, PRRC2C,
ZFP36L1, TPI1, PABPC1, TOR3A, ACAP2, CTBP2, RPL4, SUCLG2, KHDC4, SEPTIN7, PSMD6, ATP6AP1, RPS13, CSDE1, RPL3, SLC12A2, FBXL20, JMJD1C, SGCG, B4GALT1, MLLT3, CRYBG1, PPP1CA, KMT2C, RPL29,
BMP7, SCARB1, CLSTN1, UQCC1, CLDN4, DCAF10, BUD23, LDAH, NDUFV3, SERF2, RPL18, CMBL, RPSA, PCSK6, H2AX, ZDHHC17, PRKDC, RPS18, ATXN7L3B, SPCS3, CERS4, NICOL1, PKM, WASHC2C, RPS23,
RPL37A, ARL6IP1, HID1, RPLP0, SZRD1, MACROH2A1, AIG1, TFF1, RPS3, RPLP1, DCAKD, DCAF5, CAMK1D, MLXIP, NAALADL2, MSH3, KLHL42, EEF2K, GTF3C2, CADM1, BASP1, ALG8, COBLL1, KRT10, KTN1,
RPL35, FBXW11, ZFP36L2, HIPK3, PPT1, JUP, NEBL, RPS19, BCAR3, OAZ1, LITAF, GEMIN5, TKT, ABAT, BMPR2, LRCH1, PPP2R5A, THADA, TGOLN2, ATP1A4, NONO, PLA2G12A, ZNRF3, RHPN2, TM7SF2,
SREBF2, LSM4, HECW2, VPS72, ZNF292, ECE1, HNRNPU, SERPINA2, CDSN, TPT1, PPIB, MAF1, RCC1, SGF29, TOB1, PITPNC1, MIDN, RAB10, TRIR, FCHSD2, GDI2, NSMCE2, MFHAS1, NOTCH2, CCDC59,
UBL4A, ILRUN, CEP192, RPS16, MYO9A, DSCAM, ESRP1, TSC22D2, RPL34, CUL2, UBE2H, ZNF217, CSNK1A1, ATRX, SMARCC1, DCBLD2, RPL5, MOSMO, TMBIM6, ZNRF1, EEF1A2, OLA1, HM13, MB21D2, NFATC2IP,
RPS5, TRAP1, RNF19A, BTBD7, ATAD2B, NALF1, ARPP19, RBM8A, OSBPL2, ERBB3, STK38, PRKAA1, ZHX2, MALRD1, RACK1, GMPS, MYH9, PATJ, SMAD3, VPS28, SLC38A1, BLVRB, LYPLAL1, PSME4, RPL10A,
YTHDC2, LAPTM4A, SERBP1, RPS25, SNRPB, RAD23A, ATRNL1, MEA1, HNRNPA2B1, RPS24, RNASET2, TMEM150C, ACBD6, RPL30, LAMA5, LPGAT1, SKA2, ZNF516, TOM1L2, ATAD2, SCFD1, RPS27, SPATS2, PDXK, PBX1,
TRIM28, D2HGDH, PRPF3, DLG5, SLC25A5, MAPKAPK2, LGALS3, PPM1K, NUCKS1, PGR, MUC5B, MDM2, FLNA, NFATC2, RPS17, EID1, COX8A, KRT8, BRK1, LARP4B, HNRNPC, PLXDC2, RPS27A, SCRN1, UBE2Z,
RPL28, MRPS34, HSPD1, CLINT1, SYT10, PPDPF, TUBB, S100A14, USP9X, ST8SIA4, PIK3CB, DEPTOR, NRP1, FTH1, LOC112694756, KPNA6, TNFAIP8, SMARCD2, ABCC1, OGA, NUDT5, RPS21, ATF7IP, ZNF431, PACS1,
CD59, TMED10, NR3C1, SP3, RPL13A, NT5DC3, MAGED2, KDM4B, DEK, GAPDH, OSBPL9, KAZN, MNAT1, HSPB1, RPL23A, SPATA20, TPM4, YWHAZ, KHSRP, MACROD1, MICALL2, MYO1B, NPDC1, SLC39A6, LSM14A,
PRMT1, RPL26, SHTN1, AGR2, ZNF148, ATOSA, RPL7A, EIF1, LTBP1, RAB31, COQ4, TASP1, NUFIP2, HDGFL3, CEP290, RPS2, DIAPH1, MAVS, STX3, ATXN7L1, SLC38A10, NDUFB9, RPL15, FXYD3, CTSD,
EIF4G1, RPS8, CYB561, GSR, HSCB, COX6A1, SRSF4, UBA52, IMMP2L, KAT6B, GNA13, NFE2L2, DCDC2, ENSA, ZNF280C, TBC1D2B, TTC3, KLHL36, TBC1D9B, SLC35B2, SLC25A24, AP4E1, RSL1D1, RPL18A, ANKRD50,
ETF1, FOXN3, ANKRD52, FARSA, GPD2, EEF1D, IGFBP5, H3-3B, GJB2, MRPL13, SDF4, DTNA, CNNM3, ACTG1, RPL9, IRF2BPL, NCAPD2, EPN2, ITGB4, CNOT9, ZCCHC7, MLEC, CALML5, ZNF789, CAPN1,
COX6B1, RPL39, SLC38A9, CENPB, ANKIB1, PRR14L, CHST15, PER2, TMC4, NFX1, CATSPER2, SLC24A3, SCCPDH, ZNF43, ELP2, CANX, POTEF, RAP1B, RPL11, ANP32B, EEF2, ZKSCAN1, APP, SNRPB2, PFN1,
EVL, GOLGA3, SPC24, TAF15, PIKFYVE, CEMIP2, PISD, BZW2, CEP350, EMP2, UTRN, IGF1R, ANK3, SUSD4, SMIM14, LARP1, TMEM141, AGAP3, FAM168B, NUP43, RFWD3, RPS9, PRKCZ, NCOR2, LZIC,
ARID4B, ESYT2, BRCC3, BAG3, CALM1, ADGRG6, RAB33B, TAF7, SKP1, ZNF91, VRK1, NRDE2, RPL12, PSMA7, TAGLN2, RPS14, ARF1, SCUBE2, RERE, RPL6, PSMB7, RBBP6, RPS3A, ZNF592, CALU,
TLK1, DCTN1, MUSK, RPS11, SEPHS2, ATP6V1F, BAZ2B, ZBTB7A, RPS6, HNRNPH1, MAPK14, RPL8, SLC25A29, RPL37, KRT19, GSTK1, IQGAP1, AP2A2, TMED8, RPL7, BCAP31, HNRNPK, CRABP2, ZNHIT1

Down-regulated or lower (498):
ATF6, SULF2, ZNF75D, DCAF7, SVIL, BRIP1, PDS5A, HECTD4, XPR1, CALR, RPRD2, FBXO11, SND1, SLC52A2, MAGI3, PTPRK, ELOVL1, TRIM14, PRR11, PMEPA1, FUT8, ATP9A, SNX29, KPNA4, IFI27,
CCSER1, G2E3, OSBPL10, XPO4, NVL, KMT2A, GRHL2, HIPK1, SFXN4, ZNF3, PAN3, SYTL2, SPPL3, CNKSR3, SAMD12, POLR1A, RASAL2, IRAK1, SQSTM1, MACROD2, SETD5, TPST1, SNX24, ASH1L, PARN,
EDEM3, ABCC3, BST2, ABI2, CFAP44, PSMD1, PTOV1, CKAP5, CLTC, CYRIB, ABTB2, HDGF, MED13L, KDM2A, TOM1L1, LAMP2, MON2, BCAS1, PRKCSH, YWHAB, DENND1A, IFT88, HDLBP, ZBTB35, SYNE2,
XRCC6, MBD5, ARIH1, LONRF2, GALNT3, KPNA2, SETDB1, RNF149, SNX10, NHSL1, NAV1, SMYD3, GPHN, MAP3K3, GRHL1, STRBP, PRKCH, SCAF11, KDM3B, DIP2B, GALNT15, SETD2, YWHAE, SYNGAP1, IFI6,
RRM1, RAD51B, SACK1B, ARID2, MSI2, AFG2A, SYT1, KMT2E, WNK1, ZDHHC7, CUEDC1, PPP4R3A, CDK17, AGAP1, RSRC1, SLMAP, RAB7A, BAIAP2L1, NR2F2, TMEM64, MBTD1, RDX, PSMD8, PCNT, E2F3,
GNPTAB, GPC6, GSK3B, KRT18, ATG7, SPIDR, DNAJC1, TAPBP, SPTBN1, CSTPP1, EIF4G2, ZCCHC2, DBF4, WIPF2, CA8, SMG5, ANKRD46, RNF130, AHSA1, UBA6, BMPR1A, VMP1, NCOA3, ESR1, CCT3,
ODF2, GPATCH8, CHCHD3, TRIO, AREG, MPP7, SF3B2, GREB1, ITCH, CYB561A3, AAGAB, GLCCI1, PRDX2, STRN, ADAR, GRN, GPR107, CNOT4, UBE2K, MIA2, INO80E, HELZ, NBAS, KANSL3, DLGAP5,
DYNC1H1, MECOM, PARD6B, MYT1, MAML3, OSBPL1A, ZNF609, TRIM37, MAP3K1, TM9SF2, UPF1, VGLL4, AURKA, LRBA, STAU1, PRKCA, CENPF, INTS6, UBB, TANC2, ZNFX1, PCNX1, SPNS1, SLC9A1, NRCAM,
LRP1B, PDK3, ANKRD11, HIPK2, ERP44, GPRC5A, HSP90AA1, RAB11FIP2, PRKRIP1, UROS, DDX3X, GRB2, EPHA4, PTPRF, PLIN3, ZNF785, THBS1, RNF213, ZZEF1, PMM2, SYDE2, SLC25A25, STAT1, IL13RA1, UBR1,
PIK3R1, SCAMP5, BSG, BRD4, PDS5B, DNMBP, RAB11FIP1, MKI67, NOS1AP, NMD3, CPLANE1, SLC22A23, CHD6, MPP2, EPHA7, TBC1D22A, WDFY1, LPCAT1, AHCTF1, ALCAM, DCPH1, CLASP1, TAOK3, SBNO1, REPS1,
MRPS23, CCDC170, IRS1, TACC2, CEP55, NOP58, FOXO3, SIPA1L1, TLE1, TBC1D9, CA12, PCMT1, PTGES3, GTF2I, EIF2S1, TUBD1, CIP2A, KIF1C, DCAF6, ATE1, ADPGK, IPO5, BCKDHB, BBX, PRKCE,
RELCH, ERC1, RALGAPA2, SNRPD2, ZCCHC8, VSIG10, TRIM33, RUNX1, ARHGAP35, DIDO1, PLEKHA7, PRRC2B, TMEM135, RABGAP1, ZC3H7A, PBX3, TPR, RAB6A, NSD1, XBP1, KIAA1958, LRRFIP2, LRIG1, FBXL17, RRP36,
ANLN, THRB, HYOU1, UGGT2, FZD6, R3HDM2, TMEM165, CTPS1, DYNC1LI2, LARGE1, HSP90B1, NANS, INTS2, CENPE, PHF14, PRKD2, WDFY3, PPP2R5E, USP32, NLK, CHD7, ERBIN, DOCK1, NINL, AOPEP,
CELSR2, FN1, FBXW7, RSF1, AMFR, HERC2, KIF5B, AMBRA1, TRIM56, HAGH, DPP8, TXNRD1, SEC11A, MTA3, ELOF1, KDM2B, AFF4, VTI1B, FDPS, PTGES2, MAP2K4, MAPK1, GULP1, PGK1, KLHDC4,
NDUFAB1, MED27, TRAM1, MTCH2, TMEM192, UTP18, TAOK1, IFITM3, OAS3, ACTN4, UBR5, TRA2A, MPG, S100A10, MESD, EPHA6, FOXP1, CYBC1, G3BP1, THOC2, HERC1, RCL1, WWC1, MED13, DTNB,
STK4, TENT4A, TPM1, JARID2, PSPC1, HUWE1, TMCC1, MYO6, MAN1A2, HSPA9, NR6A1, RHOBTB3, ARID4A, GSE1, WWP1, ISG15, VKORC1L1, EPRS1, DENND1B, BRAT1, ATP8B1, PUM1, AP2B1, ABCA5, ABR,
HEATR1, CAMK2D, PYGB, N4BP2L2, ZC3HAV1, TRAPPC9, MAST4, SUMF1, FRMD5, TOP2A, LMBR1, ANKS3, TASOR2, BLTP1, ASPM, BCAS4, UGGT1, CDC123, BZW1, RALGAPA1, DNAJC11, STK24, HSPA5, FBXO33, SLC37A1,
PIP4K2A, HECTD1, KCNMA1, PDSS2, PARP9, MROH1, PARP14, POU2F1, NAPEPLD, NHSL3, GPATCH2L, SMG7, HELZ2, SLA2, CADPS2, ARMC8, TULP4, MED12, BCAS3, ACBD5, BAG6, ASCC3, VPS29, PI4KB, PALLD,
RPS6KB1, PPM1E, WASHC5, FOCAD, PRC1, DIP2A, EHMT1, SPAG9, GNA12, APPBP2, WDPCP, HADHA, SLC6A4, UGDH, PLCB1, NECAB1, RNF4, BAZ1A, PCNX4, SEMA3C, TRIM27, LRP5, NCOA2, ABI1, LDLR,
EIF2AK2, NQO1, TMEM164, CMTM4, SGPP1, TIMELESS, RERG, BIRC6, B2M, CLASP2, EMC3, GOLGA4, DPY19L4, IGFBP4, ZFAND3, RIGI, DST, TTF2, MACF1, BPTF, DGKH, RABEP1, P4HB
